Organism: Rattus norvegicus
Source: Enrichr library Drug Perturbations from GEO 2014
Set type: genes differentially expressed after treatment with a drug or compound
Resource: http://www.ncbi.nlm.nih.gov/geo/

Up-regulated or higher (432):
Ablim3, Ackr3, Acot2, Acsl1, Acta1, Actb, Actc1, Adam19, Add3, Adnp, Adra1b, Adss1, Afdn, Ak1, Akr1a1, Aldh6a1, Ankrd2, Anks1a, Anp32a, Anxa11, Aplnr, Apoe, App, Aprt, Arf1,
Arglu1, Arhgap21, Arsb, Atp1a1, Atp1b1, Atp2a2, Atp5f1c, Atp5me, Atp5mk, Bsg, Bst2, C1qa, C1qc, Ca4, Calm1, Calm2, Calr, Canx, Caprin1, Casq2, Cav1, Cavin2, Ccni, Cd164, Cd200,
Cd36, Cd74, Cd81, Cdc42ep3, Cdh5, Chpt1, Clic2, Cmbl, Cnst, Coa5, Col15a1, Col1a1, Col1a2, Col3a1, Cox5b, Cox6a1, Cox6c, Cox7b, Cox8a, Cpd, CRA, Crip1, Crip2, Cs, Csde1,
Csnk1a1, Cst3, Ctnna1, Ctnnb1, Ctsb, Cxxc5, Cyb5b, Cycs, Cyyr1, Dazap2, Dbp, Dcn, Ddx17, Dgkz, Dmpk, Dock9, Dpt, Dsg2, Dsp, Dstn, Dynll1, Dynll2, Dynlrb1, Echs1, Eef1a2,
Efhd1, Egfl7, Ehd2, Ehd4, Eid1, Eif4g2, Elk3, Emcn, Eng, Eno3, Enpp3, Epdr1, Ets1, Fabp3, Fam120a, Fbn1, Fbxl22, Fdx1, Fhl1, Fhl2, Fhl3, Fitm2, Fkbp1a, Fsd2, Fundc2,
G0s2, Gapdh, Gask1b, Gdi2, Gimap4, Ginm1, Gja1, Glis2, Glrx5, Gng5, Golim4, Got2, Gpr146, Gpsm1, Gpx1, Gstp1, Gypc, H1f0, H3f3b, Hacd1, Hadhb, Hamp, Hba-a2, Hey1, Hibadh,
Hif1a, Hmgb1-ps33, Hmgn2, Hnrnpa0, Hnrnpa2b1, Hnrnpa3, Hnrnph1, Hsdl2, Hsp90ab1, Hsp90b1, Hspa9, Hspb7, Htra3, Id1, Id3, Idh2, Idh3a, Ids, Ifi27, Ifi27l2a, Ifitm2, Igfbp5, Irx4, Itga1, Itga6,
Itm2b, Jam2, Jup, Kank2, Kcnip2, Kgd4, Kpna2, Ky, Lamc1, Laptm4a, Lbh, Lcn2, Ldb3, Lgals1, Lims1, Lims2, Lix1l, LOC100360056, Eef1a1l1, LOC100360507, LOC100364537, LOC100909788, LOC100911030, LOC100912003, LOC100912202,
Hba-a3, LOC678880, Uqcr10, Islr, Rps2-ps42, Oaz2, Loxl1, Lpcat3, Lrrc10, Lrrc4b, Luc7l3, Lum, Ly6e, Maoa, Map7d1, Mapk3, Marchf2, Marcks, Mat2a, Matr3, Mcrip2, Mef2c, Mfap4, Mgst1, Mid1ip1,
Miga2, Mitf, Mlf1, Mmp15, Mmp2, Mpc1, Mrpl12, mt-Co2, mt-Cytb, mt-Nd1, mt-Nd2, mt-Nd3, Mt1a, Mt2, Mtfr1l, Mtss1, Myh7, Myl2, Myl3, Myl4, Myl7, Mylk3, Nab1, Ncoa4, Ndufb4,
Nebl, Nedd4, Nek7, Nexn, Nfat5, Nfib, Nkx2-5, Nnt, Nop10, Npm1, Nppa, Nptn, Nr1d1, Nrp1, Nudt4, Oaf, Ociad1, Ogn, Ogt, Otub1, Pabpc1, Pacsin2, Palmd, Pdgfra, Pdha1,
Pdia3, Pdlim7, Pdp1, Pfkm, Pfn1, Pgk1, Phyh, Pkia, Pla2g2a, Pla2g5, Plin2, Pln, Plpp3, Plxnd1, Pmp22, Pnkd, Pnp, Podn, Popdc2, Ppia, Ppib, Ppp1cc, Pptc7, Prdx1, Prdx6,
Prkaa2, Prkar1a, Ptma, Pxdn, Pygm, Rab1b, Rab3b, Rap1a, Rbm3, Rbm39, Rbpms2, Reep5, Retsat, Rev3l, Perm1, C13h1orf115, Rsrp1, Mtus2, Ski, Rgma, Rgs2, Rhoa, Rimbp2, Rnasek, Rpl10,
Rpl12, Rpl13a, Rpl14, Rpl15, Rpl17, Rpl18a, Rpl27a, Rpl29, Rpl3, Rpl30, Rpl35, Rpl41, Rpl7, Rpl9, Rplp0, Rps13, Rps14, Rps15a, Rps16, Rps19, Rps2, Rps25, Rps26, Rps27, Rps29,
Rps4x, Rps6, Rps7, Rps8, Rpsa, Rrad, Rreb1, RT1-Ba, RT1-Da, Rt1-ec2, Rtn4, S100a16, S100a6, Selenop, Septin7, Serpinf1, Serpinh1, Set, Skp1, Slc16a1, Slc25a5, Slc41a3, Snrpn, Snu13, Snurf,
Snx3, Sox18, Sox4, Sox7, Sparc, Sparcl1, Speg, Sri, Srsf5, Sspn, Suclg2, Sumo2, Syngr2, Synpo2, Tcf4, Tecr, Tfrc, Tgm1, Tjp1, Tmem176b, Tmem38a, Tmem41a, Tmsb4x, Tnnc1, Tob1,
Tpm1, Tppp3, Tpt1, Trak2, Trim47, Tspan12, Tspan8, Ttn, Tuba8, Tubb5, Tubb2a, Tubb4b, Tubg1, Txnrd1, Ube2d3, Ube2l3, Ube2v1, Ucp2, Uqcrb, Uqcrc2, Uqcrfs1, Uqcrq, Vdac1, Vdac3, Vim,
Vopp1, Xpo1, Ybx1, Ywhah, Ywhaq, Ywhaz, Zfp36l1

Gene set: vincristine rattus norvegicus gpl1355 gse19290 chdir
Study: GSE19290
